Epilepsies pluripotent stem induced studies, PMC6119748 (Table1)
Homo sapiens, Enrichr library Table Mining of CRISPR Studies

Study: PMC6119748
Set type: hits from tables of published CRISPR screens

Genes (12):
- GFAP (glial fibrillary acidic protein)
- UBE3A (ubiquitin protein ligase E3A)
- SHANK3 (SH3 and multiple ankyrin repeat domains 3)
- CDKL5 (cyclin dependent kinase like 5)
- FMR1 (fragile X messenger ribonucleoprotein 1)
- CACNA1C (calcium voltage-gated channel subunit alpha1 C)
- ARHGEF9 (Cdc42 guanine nucleotide exchange factor 9)
- MECP2 (methyl-CpG binding protein 2)
- MT-TK (mitochondrially encoded tRNA lysine)
- SCN1A (sodium voltage-gated channel alpha subunit 1)
- STXBP1 (syntaxin binding protein 1)
- PIGA (phosphatidylinositol glycan anchor biosynthesis class A)
